# BRICD5

Organism: Homo sapiens
Source: CM4AI KOLF21J CRISPRi Gene Perturbation Atlas, Harmonizome

Up-regulated genes (283):
GNG13, TUBB2B, GLOD5, ANKRD65, IL17D, CLCNKA, FABP12, NUTM2A, CNKSR2, CD8A, DCAF11, MAPK11, CIMAP1D, UBXN10, PCK1, ENPP7, CSRP3, C15orf40, IPO5, UBE2E2, CHD9NB, SIGLEC7, COLEC10, MTHFR, TSBP1,
NME6, EZH1, CLEC4D, CNTN3, GNGT2, ELN, SFPQ, SMCO3, FBXL15, CES5A, PTPRC, MCHR1, H2AC13, CCDC83, MS4A6E, RGPD2, SH2D7, THPO, ODC1, CCDC27, PALMD, GPKOW, ACP4, CRYBB2, TRMT61A,
CDK9, CA1, NEDD4L, MS4A5, TMEM86A, NPHS2, DUOX2, SLC39A2, CCR8, SULT1A3, ANGPTL5, TLR4, IL5, TTLL8, WFDC9, TMPRSS13, HUWE1, GBP6, RAB11FIP3, CCDC198, ADRA1B, CST5, RFX2, ATOH8, ANXA9,
GFI1B, CHCT1, LPCAT3, HTR3E, FMR1NB, TFPI, KCNC2, ALK, CRYAA, R3HDML, MTMR9, NSL1, CD209, NTSR1, AGXT2, MPND, VAX2, PLA1A, TSPAN8, TMOD4, ITPRID1, MTMR1, OR2J3, LUZP4, NCBP3,
TCF25, LYSET, LRRC71, MYH13, CHRM1, EMC7, ZNF484, ZACN, RNASE11, GALR3, DUSP29, PTPRQ, HEATR9, GOLGA8J, PTPN12, AHSG, C1QTNF8, KCNH8, SLC22A24, KCNE2, UROC1, STEAP4, RELT, WWC2, OCSTAMP,
PITX3, OR5B2, ITGB7, UCN, MPIG6B, TEFM, TRIM74, CNR2, LRRC25, RAB6C, DDX51, EFHD1, GFRA3, NIF3L1, PLEKHA2, SMIM45, MMEL1, ENTHD1, DYDC1, TMEM108, SLC23A1, FOLR2, FOXP3, PIK3C2G, KLHDC1,
ACTL10, ASCC1, LRG1, MS4A13, FBXO40, ATXN7L1, CCN6, KLK7, FGF9, NUTM2B, FGR, TMEM204, CAPN9, SLC5A1, CFHR3, ISL2, ETV7, CSE1L, EXOC1L, ZNF648, RHOXF2, FGF21, FOXR1, PNLIPRP2, VSIR,
ST6GALNAC2, PANX2, NTRK2, PBOV1, MAP3K7CL, H1-6, ADH1A, ZMYND12, MINDY4B, BDKRB1, RIPOR3, RBBP6, NTRK1, TAGLN2, LOC124903372, PDK4, ABCA8, ACOD1, PDYN, NRM, SLCO1C1, NLRP14, ZNF808, CLXN, STOML1,
CARNS1, DES, NWD1, NRGN, RORA, OPALIN, NKPD1, STPG3, ACTA1, OR10G3, CABLES1, KIF12, PDHX, GPRC5A, PPP6R1, CFAP141, WDHD1, TNNI1, CCDC154, SPINK9, TNRC6B, MRPL45, TMEM163, CFAP45, BTF3L4,
TACR2, TSPAN1, CBX8, CELF6, ARMH2, CLEC14A, TRIM7, JAM2, VCX3A, APOC2, IGF2R, COL2A1, P2RX2, HMGCLL1, IRF8, UBL7, ZNF446, TFAP2D, ANKRD30A, MAG, CHIT1, SERPINB4, HTR3C, TIMELESS, ARFIP1,
HTT, EIF3J, HLA-DRA, BRDT, ZMYND8, CLEC2B, CD163, BTC, GC, RRAD, GDF9, LARP1, SLC6A1, STPG1, CAMP, H2BC1, CFAP157, RSPH14, KLF1, GUCY2D, ABCC11, LOC124902436, STAU2, GIPC3, CEACAM6,
FILIP1L, ALDOC, ELOVL6, KCNJ5, ANKRD2, CPHXL2, ITK, OR5K3
